Gene list: MA-58-RR04_1uM
Species: Homo sapiens
Database: Harmonizome dataset NIBR DRUG-seq U2OS MoA Box Gene Expression Profiles
Description: Dose=1uM, VU-0238429, M5 positive allosteric modulator targeting CHRM5 (Novartis, 42633508)
Link: https://pubchem.ncbi.nlm.nih.gov/compound/42633508
Set type: drug perturbation
Association: gene-drug perturbation associations by differential expression of gene following drug perturbation
Measurement: gene expression by RNA-seq

Increased expression (638):
TAGLN, ATP6V0B, KRT17, HRNR, MT2A, UPP1, TIMP1, SDC4, CSRP1, SMAGP, RHOC, CDC20, PLAUR, LINC02762, CD63, RANGAP1, PDLIM4, PFN1, ARPC4-TTLL3, TSPO, TGM2, EIF6, PCSK7, KISS1, MRPS34,
SSR3, MT1E, TIMM13, CIB1, LSM7, KRT18, CCL3, RHOF, C11orf24, SYTL3, TM4SF1, PHLDA2, PFDN2, KIFC3, ITPA, INSL4, KRT34, GLRX, ZYX, MYL9, ADRM1, YIF1A, RPS19BP1, SLC3A2, HMGA1,
FAU, PSMD2, OCIAD2, SPHK1, FOXD1, NME1, MAP2K3, ETV4, MAPKAPK3, AUP1, PLEC, ZNHIT1, CLMB, SPNS1, KRTAP2-3, RNF145, CLIC1, TOMM34, EPHA2, SLC66A2, IL11, NTMT1, GUK1, RUVBL2, IL24,
SNRPB, NOP16, RPS15, MAPKAPK2, OSBP2, CTTN, IFRD2, COTL1, DVL1, PXDN, PPM1F, TMSB10, MRTO4, EFHD2, SLC52A2, BCAP31, MTCH1, ARPC1B, PSMB3, CD59, ERCC1, ZNF593, MYDGF, FOSL1, NR4A3,
MYCT1, IL18, ARFGAP1, CLTB, EXOSC4, SEMA7A, BIRC5, CIAO2B, FN1, TOMM40, LAMTOR1, PTTG1, COMMD5, TMBIM6, CSNK1E, GADD45GIP1, GSTO1, TRPM2, IRAK1, RRP9, UBA52, PPP1R14B, MYL2, SH3BGRL3, CMTM3,
SSR4, HMOX2, UBTD1, TACC1, ASB1, PPP1R18, FASTKD4, TMEM147, RNASE1, MT1H, EIF4EBP1, HSPA8, ARC, ITGB5, PRELID1, YRDC, EXTL3, PIEZO1, FRMD6, MAP7D1, MCRIP1, ATG101, RPS2, TNFRSF12A, MFSD2B,
PLOD3, WDR1, UBALD2, POTEF, ID3, NELFB, FXYD5, EMILIN2, HGS, ZNF598, SCG5, RPL35, AVPI1, PHC2, MRPS2, CCNI, SMTN, B3GAT3, SH3GL1, SCAMP3, SRMS, PSMG3, COMMD7, UBB, PUF60,
GRAMD1B, ATG4B, EEF1AKMT4, NUDC, ITM2C, RPS9, PPIF, KRT15, DNMBP, SNU13, TMEM160, CENPT, MRPL4, ATOX1, RBM42, DUS1L, TMED3, TPST1, PIM3, YDJC, ACTG2, TIMM44, CCNB1, FGF1, UBE2S,
AADAC, RRP7A, TXNL4A, LTBR, BOP1, C8orf33, RELT, NAA10, SLAMF9, AMPD2, KCNH8, LRRFIP1, HSPBP1, ITPRIP, NOC4L, PLAU, HSP90AB1, COPE, PLIN3, ARHGAP22, ENTPD6, GALE, SEC61A1, DCTPP1, FARSA,
NEDD4L, RPL18A, TROAP, CYSTM1, SELENOM, RSL1D1, ATAD3B, EIF5AL1, NDUFS7, LRRC8A, CUTA, BCL2A1, CUEDC1, RPSA, PQBP1, QSOX1, CSNK2B, WDR13, SF3B5, HLA-E, MDH2, SYNGR2, EMC6, GAPDH, MRPL12,
NANS, TMEM109, CD44, NOP10, PES1, RNF181, DEF8, PPIB, CAVIN1, NOL6, PPY, UBE2M, GLIPR1, CHPF, RNASEK, TPD52L2, GPR176, IFITM3, KLF16, AGPAT2, ILK, DHX37, COX6B1, FGF5, LIMK2,
HSD17B10, MTLN, WDR45, ZNRD2, MYL12A, SLC20A1, CAMK2N1, ITGA5, TIMM50, MVP, HBEGF, PLPP2, NHP2, MRPL15, SERF2, HPCAL1, CCT3, MFAP5, CST3, GPSM1, ELOVL1, VGF, NNMT, NOSIP, TMEM205,
TSSC4, TRAP1, BIN3, RHOG, CORO2B, MRPL41, MRPL52, SFT2D1, CD81, TRIB3, PTGES3L-AARSD1, IMP4, PPP6R1, PRDX5, CTPS1, METTL26, WWC1, MUL1, SLC25A39, POLR3H, PTPRF, SCYL1, MT1X, ATP5MC1, DUSP12,
CORO1C, MAF1, RRP12, RRP1B, LY6E, DGKD, ALG3, TMEM208, PLOD1, FBXW5, RAPGEF1, INF2, PPP1R15A, MZT2B, ITGA3, ALPL, NLRP3, POLR2F, MYL12B, COL13A1, LRRC59, TRMU, MAFF, EMP3, TRAF4,
VPS28, SLC25A19, DPH2, GRWD1, DLGAP4, NOC2L, CDC42EP1, MED15, PSMB6, STOML2, TFPT, CANT1, SLC25A37, NIBAN2, TMEM171, CAPN2, JMJD6, SLC25A38, MGLL, GPATCH4, LBHD1, NSUN5, RPL28, BAD, ATP5F1B,
SLC39A13, LSM10, TBL3, POLR1D, S100A6, EVA1A, COX6A1, RAC2, NR4A1, NDUFA13, CSRNP1, S100A9, DNLZ, GSK3A, RFTN1, AURKAIP1, TAF10, CCT5, TAGLN3, RPLP2, MRPS17, YKT6, GATAD2A, NUDT5, TRAF1,
TANK, IMPDH1, FLNC, MGAT5, SFXN3, DDX39A, SLC9A1, RPUSD1, TBCB, GSTP1, LGALS1, LEPROTL1, MIIP, KCNN4, TTLL12, BUD23, KCNG1, IDH3G, SERTAD1, TPM2, IL32, SCO2, RPL29, WDR54, EIF3C,
TGFB1I1, LMNA, MRPS25, SAA2, POLR2I, PI4KB, AKT1, EHBP1L1, CORO7-PAM16, DMKN, RELB, PSMB7, TPRA1, LDHA, WDR46, RFNG, SNRPD2, B4GALT2, NDUFB7, TNFAIP1, RANBP1, AREG, LAMA1, TEAD4, TM4SF19,
MEAK7, NDUFB8, WDR74, CLUH, OAZ1, C12orf42, MLXIP, CD151, INPPL1, SLC12A9, NPDC1, BUD31, RPL37, DPM2, HLA-B, NUBP2, ATAD3A, CCDC86, SLC35C1, EIF3G, NDUFB9, NME1-NME2, HYAL2, MBOAT7, CISD1,
AGO2, TMBIM1, ESRRA, COX5B, BSG, FAAP20, GIT1, PLEKHB2, DPEP3, IMPDH2, UBE2L3, DGKI, SYP, RIPOR1, NRIP3, ABHD14A-ACY1, PLEKHM2, ARPC2, CD274, SLC7A5, VMA21, COPRS, DCXR, MFSD12, MRM3,
SLC19A1, RBM8A, CCT2, EBNA1BP2, POP7, CASP4, GRPEL1, ATP5F1D, DCTD, NCLN, EIF3K, REEP5, EIF1, TGFB1, PRMT1, RPS5, ERGIC3, CORO1B, TMEM51, HLA-A, TMEM158, ARMC6, RALY, TMX2, SURF4,
DUSP2, ANTXR2, PSMA7, TXNL4B, UCK2, TNIP1, MRPL13, SHC1, AIMP2, FXR2, RABAC1, ASL, CKS2, EIF3D, SIGIRR, PSMC4, PEA15, INTS11, POLRMT, SMIM13, EGFL7, TCIM, POMP, PSMG4, DNTTIP1,
MMP3, ELOB, USP36, NT5C3B, POLR2C, MRPL24, RAB35, C19orf53, DUSP7, SH2D5, LY6K, STX1A, MRPL36, SYNJ2, PSMD3, IL6R, GRINA, B4GALT3, MPG, ZMPSTE24, IFITM2, CCL3L1, HMG20B, MPST, GPR3,
EXT1, AAR2, SLAMF7, KDELR2, ANKRD13D, ST3GAL4, PSMB1, NDUFA11, ARHGDIA, TMUB1, EMP1, ANOS1, DNPEP, SSR2, PYCR1, RABGGTA, SELENOS, A2M, BCL2L12, FSD1, MYEOV, COX4I1, BCS1L, FAM174C, SLC35F6,
TLNRD1, DNAJC11, CCL4L2, MLEC, PSMA5, NPAS2, ZFAND2A, TEX261, E4F1, PPP1R16A, PRR9, CDC42EP2, NECAB1, LZTR1, GRK6, NFKBIE, NR2F6, RACK1, TPSB2, SEPTIN9, PLEKHJ1, NFKBIB, CARD19, VSTM1, NFKB2,
LAMTOR5, CAPN15, SLC27A4, NR4A2, MAP1LC3B, LPXN, ARFRP1, IER3, FHOD1, DDX56, AAMP, SZRD1, LAS1L

Decreased expression (435):
TUBB, DHRS2, CLPTM1L, TPM1, EDN2, PCLAF, TMSB4X, BMP4, MAGED1, GINS2, GADD45B, CPA4, TUBA3C, LOXL4, KREMEN2, PCLO, TUBA1B, RRM2, F2R, TPT1, TUBB4B, ID1, TMEM37, TOP2A, MCM6,
PTMA, MCM3, PDLIM1, TRIM16, GSTM4, TUBB2B, COL1A1, ARL6IP1, HSPA1A, TYMS, SOX4, LMCD1, CXCL14, NDN, STMN1, MINDY4, KRT80, SERPINE1, LAMA5, RHOBTB3, ARHGEF40, PLK2, ANXA8L1, MDK, SERPINH1,
CNPY4, IMPA2, PLCD1, TUBA1A, CAV1, WNT11, HAPLN1, BEX3, ALOX5, MUSK, JUND, DDIT4, E2F1, APOBEC3B, FDXR, SNAPC1, HNRNPD, CDKN2C, MCM5, ZKSCAN2, TPGS2, UCP2, RNF187, MCM7, EEF1A1,
MTHFD2, CARHSP1, LRIG1, SUMO2, SMAD6, GSN, DUT, ADGRG1, CALM2, CRIP2, IDH1, ERG28, ARL4C, TRIR, C1orf198, MN1, IDH2, CCDC80, NREP, PRAME, RAB7B, IRF2BP2, RMI2, KHDRBS1, TCP11L1,
SNRPN, TMSB15B, ANP32B, FOXS1, FEN1, HNRNPDL, MAB21L4, HR, MAGED4B, HMGN3, PLCXD1, SMIM29, ERBIN, PMEPA1, VMP1, DNMT1, CTSL, DNAJC9, HNRNPA2B1, GNAS, CNFN, CYB5A, SKA2, PPDPF, AKIP1,
EIF2AK2, KRT8, PLAC8, AHNAK2, ARFGAP3, MYH10, PFN2, NEFL, COL16A1, RBFOX2, SCRN2, FOLR2, SERTAD4, CTSH, PPM1D, DDB2, S100A10, IL31RA, NMT2, GLS2, TMPO, NIPSNAP1, TFDP1, SSC4D, DERA,
EPDR1, SLC12A7, RBM3, CIRBP, XPC, SERINC1, SPARC, GKN1, MXD3, AMIGO2, AP3S1, RTN4R, ACKR3, TUBB6, SIN3A, ANXA10, SCD, SLC38A2, SDC2, SCX, CREB3L1, YWHAQ, PGRMC2, MID1IP1, VASN,
SVIP, ASS1, LRRN1, ZNF664, RPL5, APLP1, CCNL2, CDK4, FSCN1, HPS4, ZNF467, CENPM, SDR39U1, CCNE1, TGM1, TMEM106B, ZCCHC3, ZNF580, UXT, CD70, KANK2, KTN1, CCNG1, PALLD, TUBA4A,
SLBP, C1QTNF2, WDR76, HERC1, CRELD2, RCOR3, HSD17B4, TUBA1C, C19orf81, SMAD7, HRCT1, TP53INP1, ZMYM3, SMARCA1, FKBP9, AP1M2, POLR1A, DPYSL3, HMGB2, TRIM6-TRIM34, MAGEF1, GLI2, UBE2I, ABLIM1, CBX2,
PPP1CC, DDX17, AKR1B1, TK1, IP6K2, CDC6, GPC2, IRS1, NONO, EID1, SMARCA4, SEPTIN3, MTHFD1, MELK, PHGDH, PDXK, UBL4A, NFKBIA, NFIB, TNNT2, RABL2A, EPHX1, BEST1, DCLRE1B, ARLN,
ADNP, NDUFS2, SHOC1, AMPH, NUDT16L1, TUFT1, NPPC, NADK2, ARID1A, ZXDB, SHC2, TRIM5, CPA5, NAP1L1, PARD6G, EEF1A2, SAC3D1, TNNI3, XPO1, RPL12, TCF12, DNAJC1, DNAJB1, TLN1, MAP1B,
MORF4L1, HUWE1, GABARAP, FZD2, RUSC1, TRIM37, CHMP1B, TAF7, CKAP5, CBX1, KPNB1, ROGDI, TMEM106C, GAS6, DSN1, ALDH3B1, PLEKHG3, ZNF345, SGCB, MGME1, CMBL, RPS27L, CAPRIN1, EPB41L3, NFIA,
ELAVL1, ABHD4, CAMK4, TNS3, EFNA1, NQO2, PGRMC1, GTPBP3, S100A4, ADD3, SLTM, NDUFB1, TMEM200C, NDUFS1, CXXC5, RIMS3, ZNF227, TP53I11, PINK1, RPL34, BNIP3L, TARDBP, PIANP, FHL2, PSAT1,
FOXO6, AK5, HBP1, ESCO2, OSBPL10, DAAM2, PGM1, NCOA3, ATPAF1, PBX1, TRIP10, FXYD6-FXYD2, RAP2B, KRT10, PIGX, CDK2AP1, PPME1, GPR146, CA12, DAND5, KCNMB4, NINJ1, TMEM91, CCDC34, ZNF404,
LONP1, CHD4, SVBP, MTHFD2L, SRSF3, ZCRB1, ANP32E, ZFYVE26, MCM4, MRFAP1, ZNF528, FNBP1, SRSF2, TEAD2, CSDC2, TMEM255A, UBE2L6, TCFL5, UGP2, ARL3, EID2B, TENM3, HNRNPR, CNTRL, CREBZF,
SIVA1, ZWILCH, ZNF45, CBX4, EFNA4, NCOA1, THSD8, FAM111B, NBR1, GPX8, CSDE1, FTO, SYNPO, LSM14B, C1QTNF12, SPACA6, TEF, SYTL1, PRR12, MARK1, PAPSS1, MOV10, HUNK, ELFN2, SLC22A17,
YWHAH, KRT14, NTM, FAM120B, GAMT, DUSP11, OLFML3, HMX2, L1CAM, SLC25A15, NANOS3, RPL23A, USP39, NCAPD2, TLCD4, SGCA, LSM6, PRMT6, NKTR, LYPD1, NXN, AP4M1, ZNF260, NHSL2, SRSF4,
STEAP3, PLEKHG4B, CFH, SREBF1, KCNJ3, ARHGAP29, PDIA6, PATZ1, UNG, CLDN4
